# LJP005 SKBR3 3H-neratinib-0.37

Organism: Homo sapiens
Source: Enrichr library LINCS L1000 Chem Pert
Set type: genes differentially expressed after treatment with a drug or compound
Resource: https://clue.io/

Up-regulated or higher (19):
GATM NRN1 APOE SELENOP TSC22D3 JUN EML1 DEPP1 NLGN4X GRB7 ERAP2 VLDLR DDIT4 TXNIP RPS4Y1 TMEM176B GPX3 EPS8 AKAP12

Down-regulated or lower (24):
CA2, CD44, CHI3L1, CHN1, CKS2, DENND2D, FAS, FGFR2, GUCY1A1, H2BC12, IGKV1-5, IGKV4-1, IL32, LCN2, LEF1, MMP3, MYLK, NETO2, NKX3-1, RGCC, TCL1A, TFAP2A, TXNDC9, XIST
